Set: Betamethasone dipropionate_HOP62
Species: Homo sapiens
Database: Harmonizome dataset Tahoe Therapeutics Tahoe 100M Perturbation Atlas
Description: Betamethasone dipropionate perturbation in HOP62 cell line (Tahoe Therapeutics)
Set type: drug perturbation
Association: gene-drug perturbation associations by differential expression of gene following drug perturbation
Measurement: gene expression by RNA-seq

Increased expression (100):
- FN1 (fibronectin 1)
- SERPINE1 (serpin family E member 1)
- MT2A (metallothionein 2A)
- AKAP12 (A-kinase anchoring protein 12)
- ABLIM3 (actin binding LIM protein family member 3)
- TANC2 (tetratricopeptide repeat, ankyrin repeat and coiled-coil containing 2)
- ALCAM (activated leukocyte cell adhesion molecule)
- FTH1 (ferritin heavy chain 1)
- SH3RF3 (SH3 domain containing ring finger 3)
- FKBP5 (FKBP prolyl isomerase 5)
- LOX (lysyl oxidase)
- FNDC3B (fibronectin type III domain containing 3B)
- TMSB10 (thymosin beta 10)
- LDHA (lactate dehydrogenase A)
- ASAP1 (ArfGAP with SH3 domain, ankyrin repeat and PH domain 1)
- PCBP3 (poly(rC) binding protein 3)
- MYH9 (myosin heavy chain 9)
- ANKRD28 (ankyrin repeat domain 28)
- ZMYND8 (zinc finger MYND-type containing 8)
- PID1 (phosphotyrosine interaction domain containing 1)
- MYOF (myoferlin)
- TOP2A (DNA topoisomerase II alpha)
- AKAP13 (A-kinase anchoring protein 13)
- NPM1 (nucleophosmin 1)
- IGF2BP2 (insulin like growth factor 2 mRNA binding protein 2)
- ENO1 (enolase 1)
- CENPF (centromere protein F)
- IRS2 (insulin receptor substrate 2)
- ANGPTL4 (angiopoietin like 4)
- PCNX1 (pecanex 1)
- HMGB2 (high mobility group box 2)
- HIPK2 (homeodomain interacting protein kinase 2)
- STXBP5 (syntaxin binding protein 5)
- AHNAK (AHNAK nucleoprotein)
- MT1E (metallothionein 1E)
- TXNIP (thioredoxin interacting protein)
- TNS3 (tensin 3)
- HIF1A (hypoxia inducible factor 1 subunit alpha)
- DNER (delta/notch like EGF repeat containing)
- TGFBR2 (transforming growth factor beta receptor 2)
- TSC22D3 (TSC22 domain family member 3)
- TMX4 (thioredoxin related transmembrane protein 4)
- RTN4 (reticulon 4)
- SOD2 (superoxide dismutase 2)
- TGFBI (transforming growth factor beta induced)
- NUCKS1 (nuclear casein kinase and cyclin dependent kinase substrate 1)
- SDK1 (sidekick cell adhesion molecule 1)
- MT1X (metallothionein 1X)
- LTBP1 (latent transforming growth factor beta binding protein 1)
- NAMPT (nicotinamide phosphoribosyltransferase)
- ESYT2 (extended synaptotagmin 2)
- MPRIP (myosin phosphatase Rho interacting protein)
- BCL2L1 (BCL2 like 1)
- IRAK3 (interleukin 1 receptor associated kinase 3)
- ERRFI1 (ERBB receptor feedback inhibitor 1)
- BASP1 (brain abundant membrane attached signal protein 1)
- HSP90AA1 (heat shock protein 90 alpha family class A member 1)
- DST (dystonin)
- MED13L (mediator complex subunit 13L)
- EPAS1 (endothelial PAS domain protein 1)
- PRKDC (protein kinase, DNA-activated, catalytic subunit)
- TGFB2 (transforming growth factor beta 2)
- THBS1 (thrombospondin 1)
- ADAMTS9 (ADAM metallopeptidase with thrombospondin type 1 motif 9)
- PTPN12 (protein tyrosine phosphatase non-receptor type 12)
- RNF220 (ring finger protein 220)
- MBNL1 (muscleblind like splicing regulator 1)
- FAM13A (family with sequence similarity 13 member A)
- CD109 (CD109 molecule)
- HSP90AB1 (heat shock protein 90 alpha family class B member 1)
- LAMB1 (laminin subunit beta 1)
- PALM2AKAP2 (PALM2 and AKAP2 fusion)
- BIRC3 (baculoviral IAP repeat containing 3)
- TPM3 (tropomyosin 3)
- LDLRAD3 (low density lipoprotein receptor class A domain containing 3)
- ZFP36L1 (ZFP36 like 1 zinc finger CCCH-type)
- SET (SET nuclear proto-oncogene)
- KLF7 (KLF transcription factor 7)
- PTPRJ (protein tyrosine phosphatase receptor type J)
- TPR (translocated promoter region, nuclear basket protein)
- FGD4 (FYVE, RhoGEF and PH domain containing 4)
- CUL4B (cullin 4B)
- RPL3 (ribosomal protein L3)
- MYL12A (myosin light chain 12A)
- TPX2 (TPX2 microtubule nucleation factor)
- DPYD (dihydropyrimidine dehydrogenase)
- MSN (moesin)
- KIF5B (kinesin family member 5B)
- PKM (pyruvate kinase M1/2)
- KLF9 (KLF transcription factor 9)
- TNIP1 (TNFAIP3 interacting protein 1)
- ID1 (inhibitor of DNA binding 1)
- PTPN1 (protein tyrosine phosphatase non-receptor type 1)
- MYL12B (myosin light chain 12B)
- DNAJC5 (DnaJ heat shock protein family (Hsp40) member C5)
- UBE2E1 (ubiquitin conjugating enzyme E2 E1)
- SPTBN1 (spectrin beta, non-erythrocytic 1)
- TBC1D5 (TBC1 domain family member 5)
- ASAP2 (ArfGAP with SH3 domain, ankyrin repeat and PH domain 2)
- ITGA5 (integrin subunit alpha 5)

Decreased expression (100):
- GAPDH (glyceraldehyde-3-phosphate dehydrogenase)
- KCNMA1 (potassium calcium-activated channel subfamily M alpha 1)
- VIM (vimentin)
- SIPA1L3 (signal induced proliferation associated 1 like 3)
- EXT1 (exostosin glycosyltransferase 1)
- CDH13 (cadherin 13)
- TRIO (trio Rho guanine nucleotide exchange factor)
- CXCL8 (C-X-C motif chemokine ligand 8)
- NDRG1 (N-myc downstream regulated 1)
- DTNA (dystrobrevin alpha)
- DCBLD2 (discoidin, CUB and LCCL domain containing 2)
- COL5A1 (collagen type V alpha 1 chain)
- PDE10A (phosphodiesterase 10A)
- NAV1 (neuron navigator 1)
- CD44 (CD44 molecule (IN blood group))
- STC1 (stanniocalcin 1)
- TPT1 (tumor protein, translationally-controlled 1)
- HSPA5 (heat shock protein family A (Hsp70) member 5)
- AFF3 (ALF transcription elongation factor 3)
- HMGA2 (high mobility group AT-hook 2)
- APBB2 (amyloid beta precursor protein binding family B member 2)
- AGAP1 (ArfGAP with GTPase domain, ankyrin repeat and PH domain 1)
- IGFBP3 (insulin like growth factor binding protein 3)
- COL6A2 (collagen type VI alpha 2 chain)
- IL1RAPL1 (interleukin 1 receptor accessory protein like 1)
- PFKFB4 (6-phosphofructo-2-kinase/fructose-2,6-biphosphatase 4)
- MAML3 (mastermind like transcriptional coactivator 3)
- ELL2 (elongation factor for RNA polymerase II 2)
- TM4SF1 (transmembrane 4 L six family member 1)
- IER3 (immediate early response 3)
- MYO10 (myosin X)
- GRB10 (growth factor receptor bound protein 10)
- RABGEF1 (RAB guanine nucleotide exchange factor 1)
- ABL2 (ABL proto-oncogene 2, non-receptor tyrosine kinase)
- UACA (uveal autoantigen with coiled-coil domains and ankyrin repeats)
- JARID2 (jumonji and AT-rich interaction domain containing 2)
- BACE2 (beta-secretase 2)
- ATXN1 (ataxin 1)
- INHBA (inhibin subunit beta A)
- IL11 (interleukin 11)
- INTS6 (integrator complex subunit 6)
- HSP90B1 (heat shock protein 90 beta family member 1)
- EGR1 (early growth response 1)
- IGF1R (insulin like growth factor 1 receptor)
- CDCP1 (CUB domain containing protein 1)
- NGLY1 (N-glycanase 1)
- DLG1 (discs large MAGUK scaffold protein 1)
- FGFR1 (fibroblast growth factor receptor 1)
- SAMD4A (sterile alpha motif domain containing 4A)
- GNB1 (G protein subunit beta 1)
- SLC5A3 (solute carrier family 5 member 3)
- SUPT3H (SPT3 homolog, SAGA and STAGA complex component)
- BTG1 (BTG anti-proliferation factor 1)
- ASPH (aspartate beta-hydroxylase)
- ERO1A (endoplasmic reticulum oxidoreductase 1 alpha)
- PPARD (peroxisome proliferator activated receptor delta)
- IL1B (interleukin 1 beta)
- KHDRBS3 (KH RNA binding domain containing, signal transduction associated 3)
- PHLDA1 (pleckstrin homology like domain family A member 1)
- P4HA1 (prolyl 4-hydroxylase subunit alpha 1)
- RASSF8 (Ras association domain family member 8)
- ADM (adrenomedullin)
- ARHGAP22 (Rho GTPase activating protein 22)
- RAI14 (retinoic acid induced 14)
- SLC4A7 (solute carrier family 4 member 7)
- BTBD9 (BTB domain containing 9)
- SLC2A3 (solute carrier family 2 member 3)
- CFAP20DC (CFAP20 domain containing)
- SPOCK1 (SPARC (osteonectin), cwcv and kazal like domains proteoglycan 1)
- ANTXR2 (ANTXR cell adhesion molecule 2)
- P4HA2 (prolyl 4-hydroxylase subunit alpha 2)
- ITGA2 (integrin subunit alpha 2)
- CCND1 (cyclin D1)
- P4HB (prolyl 4-hydroxylase subunit beta)
- COL7A1 (collagen type VII alpha 1 chain)
- RPL12 (ribosomal protein L12)
- SEMA4B (semaphorin 4B)
- LAMB3 (laminin subunit beta 3)
- SEPTIN9 (septin 9)
- LIMS1 (LIM zinc finger domain containing 1)
- RFX8 (regulatory factor X8)
- CADM1 (cell adhesion molecule 1)
- MAP1B (microtubule associated protein 1B)
- BRIP1 (BRCA1 interacting DNA helicase 1)
- PLOD2 (procollagen-lysine,2-oxoglutarate 5-dioxygenase 2)
- NUMB (NUMB endocytic adaptor protein)
- SQSTM1 (sequestosome 1)
- PTPRM (protein tyrosine phosphatase receptor type M)
- RASA3 (RAS p21 protein activator 3)
- CANX (calnexin)
- RCOR1 (REST corepressor 1)
- MRPS6 (mitochondrial ribosomal protein S6)
- NABP1 (nucleic acid binding protein 1)
- FBXO11 (F-box protein 11)
- GFPT2 (glutamine--fructose-6-phosphate transaminase 2)
- LHFPL2 (LHFPL tetraspan subfamily member 2)
- FRMD4A (FERM domain containing 4A)
- BNIP3L (BCL2 interacting protein 3 like)
- GFPT1 (glutamine--fructose-6-phosphate transaminase 1)
- COL6A1 (collagen type VI alpha 1 chain)
